Set: ROCK1 INHIBITION MOUSE GSE25829 SAMPLE 488
Species: Mus musculus
Database: KEA3, kinase perturbations GEO library
Content: genes that change after a single kinase is perturbed (GEO study)

Genes (593):
Col4a2, Trim47, Mnmip1, Zfp655, Ets2, Bdnf, Net1, Coa4, Plk2, Bmal1, Egr2, Zfp281, Zswim1, Zfp282, Scx, Lmtk2, Ngf, P2ry1, Herpud1, Hbegf, Alkbh4, Mterf1a, Gdf15, Zfp637, Lysmd4,
Ippk, Slc25a25, Trmt61a, Yrdc, Rfxap, Spsb2, Smtn, Pus3, Btg1, Ubox5, Areg, Hr, Rin1, Rusc2, Fbxl14, Nuak1, Aatk, Zc3h10, Aftph, Rnf113a2, Zfp597, Sertad3, Brix1, Plekhg2, Acta1,
Chst8, Atg16l1, Errfi1, Wnt7a, Ccn4, Kctd15, Klhl21, Zfp574, Tatdn2, Gnl3, Msx1, Tob1, Dennd3, Ets1, Cstf1, Zcchc14, Cttnbp2nl, Cdca7, Sh3bp2, Mob3a, Zkscan14, LTO1, Fzd7, Zfp39, Pcyt2,
Fbxo33, Lmna, Notum, Lif, Syvn1, Kcnc4, Tbc1d10a, Kdm6b, Ccdc174, Pim3, Nifk, Senp8, Nupr1, Etaa1, Amotl2, Stk17b, Nop56, Papolg, Zfp644, Hgh1, Lamc2, Eepd1, Bag5, Mrm1, Klf9,
Rbak, Zfp87, Hspb1, Id2, Dusp7, Zfp36, Rnf113a1, Pias1, Pdp2, Kin, Insig1, Pcgf5, Ubtd1, Yju2b, Bhlhe40, Pdk4, Skil, Acat2, Rasl11b, Vstm2b, Foxg1, Itga5, Snora65, Irs2, Trib2,
Garre1, Rbm48, Wdr74, Kat5, Exosc6, Hs6st1, Atf4, Metap1, Ddx20, Pdgfb, Ldlr, Traf6, Tmem185b, Tob2, Ints12, Sphk1, Eva1c, Ptx3, Phospho2, Rcl1, Adgra1, Bcor, Mapk6, Lbr, Dab2ip,
Srxn1, Thap7, Hmox1, Spsb1, Flcn, Tprn, Fiz1, Kti12, Slc35e4, Obi1, Coq10b, Fam110a, Egr4, Enc1, Pom121, Gspt2, Kcnf1, Cdr2, Zfp747, Tnrc6a, Chchd4, Dok4, Rae1, Xbp1, Tbc1d1,
Rasa2, Dnajb1, Fastkd3, Plk3, Acsl3, Ccno, Fam222b, Mvd, Med7, Zxdc, Sox9, Zfp143, Sirt1, Rhob, Sgk1, Nmu, Sdad1, Fhl2, Phc2, Notch1, Faap100, Eva1a, Cwc22, Zkscan6, Tgfbr1,
Nab2, Gar1, Klf5, Ankrd54, Iffo2, Pias4, Polr1c, Maff, Fbxo32, Dtx2, Dusp16, Loricrin, Kmt5b, Rgs17, Nmd3, Zfpm1, Tcf7l1, Rrp15, Fam53c, Adamts1, Dbr1, Zfp12, Nedd9, Fzd8, Fezf2,
Cdc42ep3, Rab40c, Slc66a1, Ptpn12, Tut1, AI837181, Cxcr4, Srf, Mllt11, Slx9, Zfp46, Casc3, Zfp105, Ep300, Nfkbiz, Zfp263, Dusp6, Ppp4r3a, Zfp623, Mios, Gemin4, Zbtb17, Arl4c, Fibcd1, Bud13,
Thumpd1, Prmt6, Gata2, Dyrk3, Hilpda, Riok1, Rnf182, Pde12, Ddit3, Katnbl1, Tirap, Nop58, Rnf8, Scg2, Zbtb2, Flrt3, Plagl2, Gfpt2, Zkscan4, Sertad4, Bahd1, Gucd1, Ccn1, Pelo, Ppm1d,
Hk2, Ier3, Pramel12, Gldn, Usp47, Taf5l, Sertad2, Dusp4, Osgin1, Zfp672, Grwd1, Klf6, Syn2, Tefm, Nog, Smug1, Aacs, Irf1, Fosl1, Itpkc, Tgif1, Rnd3, Vegfa, Bcl2l11, Ndufaf4,
Nrbf2, Dlx2, Ell, Cdt1, Mlycd, Hsd17b7, Ddit4, Zswim4, Elovl6, Siah1a, Relb, Atf3, Map3k14, Klf3, Zfp472, Smn1, Ccn2, Mak16, Nxt1, Exosc4, Mdm2, Rgs16, Gmppb, Sema4b, Pvr,
Zyx, Irx3, Tmem11, Senp2, Zfp212, Pygo2, Luzp1, Dhcr7, Brd2, Ppcs, Nob1, Med18, Junb, Il6ra, Igsf9, Vgf, Mad2l1bp, Sec24b, Cmtr2, Limk2, Map2k4, Zdhhc13, Sertad1, Pdcd2, Zbtb7a,
Brf2, Epc1, Gadd45b, Slx4, Cdk5r1, Josd1, Phactr4, Rabgef1, Otx1, Snrk, Mcl1, Pithd1, Gtf2h1, Ddx27, Mkrn3, Riox1, Brpf1, Zfp763, Leng9, Lamc1, Fnip1, Arc, Dok1, Csrnp2, Ythdf2,
Mcam, Chst3, Foxo1, Zfp64, Nav1, Exo5, Zfp58, Zfp954, Smad6, Fem1b, Zfp362, Fdps, Zfp94, Zfp3, Mars2, Ccdc86, Fam181b, Zfp27, Larp6, Cdca4, Sde2, Creb3l2, Nr2c2ap, Nfil3, Pik3r1,
Pes1, Ndel1, Ntmt1, Nup42, Kbtbd2, Morc2a, Fam167a, Tbk1, Ccdc85b, Fhip2a, Psmg3, Egr1, Stac, Zfp213, Stard4, Yod1, Sqle, Sox21, Kcnk13, Smad1, Epc2, Msmo1, Klf16, Clcf1, Srfbp1,
Tnfrsf12a, Rai14, Cebpb, Cish, Hmgxb3, Klf4, Bmp4, Ngdn, Zfx, Pptc7, Ch25h, Atosb, Cxcl10, Vma22, Edn1, Foxc1, Hbp1, Phlda1, Socs3, Nfkbia, Msx2, Chac1, Rmp24, Rflna, Plekhf2,
Id3, Zbtb7c, Zfp35, Zbtb21, Rpp25l, Orc5, P2ry6, Zfp710, Zfp764l1, Utp4, Vps18, Zfp24, Bcl2l1, Pdcd7, Irak2, Tbp, Prdm4, Mat2a, Vasn, Gch1, Vangl1, Dlx1, Noct, Nup62, Zbtb24,
Zfp639, Arf6, Tmem41b, Ankrd49, Kctd5, Ddit4l, Lpin1, Phlda3, Rnf4, Kat14, Runx1, 4930453N24Rik, Hs3st3a1, Pdlim7, Ddx28, Usp2, Bcl6, Map2k3, Slc35c1, Bcar1, Pik3cb, Sox7, Hexim1, Lpar6, Zfp691,
Gse1, Dtwd1, Slc66a2, Sox2, Hmga1, Nlk, Map3k11, Rhou, Snx16, Eif1a, Nelfa, Midn, Mcat, Cited2, Mapkapk3, Tent4a, Dusp1, Dmrta2, Id1, Pcgf1, Plcd3, Sox8, Zfp770, Mrm3, Pdgfa,
Smarcad1, Mphosph6, Ppp1r3c, Stk40, Polr1g, Proser1, Mtnap1, Siah2, Rpp38, Zbtb39, Zfp592, Ppp1r15a, Klf2, Adnp, Rnf19a, Syt4, Gbx2, Gadd45a, Idi1, Nop2, Socs5, Nrf1, Lzts2, Cyp51, Fbxo34,
Fst, Ahdc1, Vps37b, Med26, Zfp451, Snx11, Nhlrc1, Cdc25a, Zscan12, Ncbp3, Rab3ip, Fjx1, Eif4enif1, Il11, Rasl11a, Jun, Hps6, Map3k1, Topors, Micall2, Gpr19, Fbxo30, Zfp41, Lss, Eid2,
Pmvk, Bet1l, Tigd2, Snip1, Dlk1, Rassf1, Plekhf1, Diras2, Arhgap22, Fastkd5, Zfp869, Trmt10c, Gtpbp4, Bag3, Mfsd2a, Ifrd1, Fhdc1, Med8
